Organism: Homo sapiens
Source: Enrichr library LINCS L1000 Chem Pert
Set type: genes differentially expressed after treatment with a drug or compound
Resource: https://clue.io/

Up-regulated or higher (134):
- ACSM3 (acyl-CoA synthetase medium chain family member 3)
- AGR2 (anterior gradient 2, protein disulphide isomerase family member)
- AHNAK (AHNAK nucleoprotein)
- ANKRA2 (ankyrin repeat family A member 2)
- ATP6V1B1 (ATPase H+ transporting V1 subunit B1)
- ATXN1 (ataxin 1)
- CCNG1 (cyclin G1)
- CCNG2 (cyclin G2)
- CDK7 (cyclin dependent kinase 7)
- CDKN1B (cyclin dependent kinase inhibitor 1B)
- CDKN1C (cyclin dependent kinase inhibitor 1C)
- CEACAM5 (CEA cell adhesion molecule 5)
- CEACAM6 (CEA cell adhesion molecule 6)
- CEMIP (cell migration inducing hyaluronidase 1)
- CIRBP (cold inducible RNA binding protein)
- CORO1B (coronin 1B)
- CPD (carboxypeptidase D)
- CRISP3 (cysteine rich secretory protein 3)
- CST3 (cystatin C)
- CTDSP2 (CTD small phosphatase 2)
- CXCL2 (C-X-C motif chemokine ligand 2)
- DDB2 (damage specific DNA binding protein 2)
- DEFB1 (defensin beta 1)
- DEPTOR (DEP domain containing MTOR interacting protein)
- DNAJC12 (DnaJ heat shock protein family (Hsp40) member C12)
- EEF2 (eukaryotic translation elongation factor 2)
- EIF3D (eukaryotic translation initiation factor 3 subunit D)
- EIF3F (eukaryotic translation initiation factor 3 subunit F)
- EIF3L (eukaryotic translation initiation factor 3 subunit L)
- EIF4B (eukaryotic translation initiation factor 4B)
- ELAPOR1 (endosome-lysosome associated apoptosis and autophagy regulator 1)
- ELF3 (E74 like ETS transcription factor 3)
- ERBB3 (erb-b2 receptor tyrosine kinase 3)
- EYA2 (EYA transcriptional coactivator and phosphatase 2)
- FAXDC2 (fatty acid hydroxylase domain containing 2)
- FOXO3 (forkhead box O3)
- FXR1 (FMR1 autosomal homolog 1)
- FXYD3 (FXYD domain containing ion transport regulator 3)
- GALNT7 (polypeptide N-acetylgalactosaminyltransferase 7)
- GCC2 (GRIP and coiled-coil domain containing 2)
- GDF15 (growth differentiation factor 15)
- GOLGA8A (golgin A8 family member A)
- GPR137B (G protein-coupled receptor 137B)
- GRB7 (growth factor receptor bound protein 7)
- GREM1 (gremlin 1, DAN family BMP antagonist)
- GULP1 (GULP PTB domain containing engulfment adaptor 1)
- GUSBP3 (GUSB pseudogene 3)
- HBP1 (HMG-box transcription factor 1)
- HEATR1 (HEAT repeat containing 1)
- HERPUD1 (homocysteine inducible ER protein with ubiquitin like domain 1)
- HNRNPA1 (heterogeneous nuclear ribonucleoprotein A1)
- HNRNPD (heterogeneous nuclear ribonucleoprotein D)
- HNRNPH1 (heterogeneous nuclear ribonucleoprotein H1)
- HSD11B2 (hydroxysteroid 11-beta dehydrogenase 2)
- IER5 (immediate early response 5)
- IFITM1 (interferon induced transmembrane protein 1)
- IGBP1 (immunoglobulin binding protein 1)
- IRS2 (insulin receptor substrate 2)
- JARID2 (jumonji and AT-rich interaction domain containing 2)
- KAT6B (lysine acetyltransferase 6B)
- KLHDC2 (kelch domain containing 2)
- KRT18 (keratin 18)
- KRT19 (keratin 19)
- LEPROT (leptin receptor overlapping transcript)
- LINC00342 (long independently transcribed non-coding RNA 342)
- LOC100272216
- LRP10 (LDL receptor related protein 10)
- LXN (latexin)
- MAFF (MAF bZIP transcription factor F)
- MEIS1 (Meis homeobox 1)
- MLPH (melanophilin)
- MUC16 (mucin 16, cell surface associated)
- MVP (major vault protein)
- MXI1 (MAX interactor 1, dimerization protein)
- MXRA5 (matrix remodeling associated 5)
- MYLIP (myosin regulatory light chain interacting protein)
- N4BP2L1 (NEDD4 binding protein 2 like 1)
- N4BP2L2 (NEDD4 binding protein 2 like 2)
- NCALD (neurocalcin delta)
- NCK2 (NCK adaptor protein 2)
- NOP53 (NOP53 ribosome biogenesis factor)
- NOTCH2NLA (notch 2 N-terminal like A)
- OGT (O-linked N-acetylglucosamine (GlcNAc) transferase)
- PAN2 (poly(A) specific ribonuclease subunit PAN2)
- PEG3 (paternally expressed 3)
- PGAP3 (post-GPI attachment to proteins phospholipase 3)
- PLAGL1 (PLAG1 like zinc finger 1)
- PLAT (plasminogen activator, tissue type)
- PLCB4 (phospholipase C beta 4)
- POLR1D (RNA polymerase I and III subunit D)
- PRKCH (protein kinase C eta)
- PTPN12 (protein tyrosine phosphatase non-receptor type 12)
- QARS
- RAB13 (RAB13, member RAS oncogene family)
- RGS10 (regulator of G protein signaling 10)
- RPL31 (ribosomal protein L31)
- RPL36 (ribosomal protein L36)
- RPS27L (ribosomal protein S27 like)
- RPS4Y1 (ribosomal protein S4 Y-linked 1)
- RPS6KA5 (ribosomal protein S6 kinase A5)
- RSRP1 (arginine and serine rich protein 1)
- S100P (S100 calcium binding protein P)
- SAT1 (spermidine/spermine N1-acetyltransferase 1)
- SCGB2A1 (secretoglobin family 2A member 1)
- SECISBP2L (SECIS binding protein 2 like)
- SH3BP4 (SH3 domain binding protein 4)
- SIDT2 (SID1 transmembrane family member 2)
- SLC38A2 (solute carrier family 38 member 2)
- SLC67A1 (solute carrier family 67 member 1)
- SLC7A11 (solute carrier family 7 member 11)
- SNHG32 (small nucleolar RNA host gene 32)
- SORL1 (sortilin related receptor 1)
- SPDEF (SAM pointed domain containing ETS transcription factor)
- SPON1 (spondin 1)
- SRRM2 (serine/arginine repetitive matrix 2)
- STXBP2 (syntaxin binding protein 2)
- TAOK3 (TAO kinase 3)
- TBL1X (transducin beta like 1 X-linked)
- TCF7L2 (transcription factor 7 like 2)
- TCN1 (transcobalamin 1)
- TMEM63A (transmembrane protein 63A)
- TNNT1 (troponin T1, slow skeletal type)
- TOM1L1 (target of myb1 like 1 membrane trafficking protein)
- TRAF5 (TNF receptor associated factor 5)
- TSC22D1 (TSC22 domain family member 1)
- TSPAN6 (tetraspanin 6)
- TTC17 (tetratricopeptide repeat domain 17)
- TXNIP (thioredoxin interacting protein)
- URI1 (URI1 prefoldin like chaperone)
- VEGFA (vascular endothelial growth factor A)
- VPS51 (VPS51 subunit of GARP complex)
- ZKSCAN1 (zinc finger with KRAB and SCAN domains 1)
- ZNF277 (zinc finger protein 277)
- ZNF451 (zinc finger protein 451)

Down-regulated or lower (111):
ACLY, ADA, ADH1B, AKR1B10, AMD1, ANP32E, ARPC5L, AURKA, BIRC5, BMP2, CA2, CAV2, CCL2, CCNA2, CCND3, CD24, CDC20, CDC25A, CDC42, CDCA3, CDK1, CDKN3, CENPA, CHORDC1, CORO1A,
CTPS1, CXCL14, DDX39A, DHCR7, DTL, EBP, ENO1, EZH2, FABP4, FABP5, FRZB, GAL, GINS2, GNAS, GPX3, HACD2, HACD3, HIGD1A, HLA-B, HLA-DQA1, HOPX, HSPA1A, HSPH1, ID1, IL13RA2,
IL1RN, KIF18B, KPNA2, KRT14, KRT16, KRT17, KRT5, KRT6B, LAPTM5, LMO3, LMO4, LPL, LRRC59, LTB, MALT1, MCM10, MELK, MGP, MYBL1, MYBL2, MYCBP, NCAPG, NME1, OIP5, PA2G4,
PARP2, PBK, PDXK, PI3, PLAC8, PLK1, PNP, PPIC, PRPS1, PSMD1, PSME3, PTPRZ1, RCAN2, RRM2, S100A2, SCRG1, SDF2L1, SFN, SIGMAR1, SLC16A1, SLC5A6, SLPI, SNRNP25, SPARCL1, SPP1,
SRM, SRSF3, SUB1, SUV39H1, TAGLN2, TDO2, TMEM45A, TUBB2A, TUBB4B, TUBG1, USP14

Gene set: LJP005 SKBR3 24H-GDC-0980-1.11
